TFAP2C SIRNA HUMAN GSE15481 CREEDSID GENE 2895 DOWN
Homo sapiens, ChEA3 benchmark signatures

Content: genes that go down after a single transcription factor is knocked out, knocked down or overexpressed (GEO study)

Genes (266):
ABCC2, ABCG2, ACSL1, ADIRF, AFAP1, AGR3, AKAP9, AKR1B10, ALDH1A3, ANLN, ANXA3, APOBEC3B, APOD, ARHGAP11A, ASPM, ASS1, B3GALNT1, BAMBI, BCAR3, BCAS3, BCO1, BRI3BP, BRIX1, BUB3, CA2,
CALML5, CAMK2N1, CBR3, CCDC83, CCNA2, CCNB1, CCND1, CCNG1, CD109, CD24, CDC14C, CDC20, CDC42EP5, CDK1, CDKN3, CEACAM6, CEBPA, CELSR2, CENPA, CENPE, CENPF, CENPQ, CENPU, CENPW, CEP55,
CILK1, CKAP2L, CKLF, CKS1B, CKS2, CLCA2, CLCA3P, CLIC3, CRCT1, CRPPA-AS1, CRYBG1, CXCL12, CXCR4, DBF4, DCXR, DDIAS, DEGS1, DEPDC1B, DHRS2, DHRS3, DIO1, DKK1, DLEU2, DLGAP5, DLX1,
DNA2, DOK7, DPYSL2, EFHD1, EGR3, ELAPOR1, ELOVL7, EPS8, ERI1, FABP5, FAR1, FLNA, FLNB, FREM2, FRMD6, FXYD3, GALNT6, GAN, GDPD3, GEN1, GMNN, GNPNAT1, GSTM3, GSTM4, H19,
H2AZ2, HAUS1, HEY2, HMGN5, HNRNPF, HPGD, HS6ST2, HSD17B11, HSPA2, HSPA4L, IDI1, IER5L, IFNL2, IFNL3, INHBB, ITPRID2, KCNN4, KIF11, KIF14, KIF15, KIF18A, KIF18B, KIF20A, KIF20B, KIF22,
KIF23, KIF4A, KLK6, KMT5A, KNSTRN, KRT18, KRT23, KRT8, KRT81, KRTDAP, LASP1, LCLAT1, LINC00592, LINGO1, LIPG, LMNB1, LNCAROD, LRRN1, LXN, LY6E, MAD2L1, MCF2L2, MEST, MGLL, MIX23,
MRPL13, MRPL34, MRPS35, MSMB, MT1H, MT1HL1, MT2A, MYB, NCAPG, NEK2, NELFE, NET1, NEURL1B, NMD3, NOB1, NUDT1, NUF2, OIP5, P2RY2, PBK, PBX1, PCP4, PDZK1, PKIB, PLAAT3,
PLAAT4, PLEKHF2, PLS1, POLE2, PPIL3, PPT1, PRC1, PREX1, PSRC1, PTBP2, PTTG1, RAB27B, RAB30, RACGAP1, RAD51AP1, RAD54B, RDX, RFC4, RFC5, RFPL1S, RHPN2, RPA3, RRM2B, RUMY4, S100A14,
S100A16, S100A2, S100A7, S1PR3, SACK1D, SCD, SDHAF3, SERTAD4, SGK3, SGO2, SH3BGRL, SHC4, SHISA2, SKA3, SLC16A2, SLC16A4, SLC1A1, SLC22A5, SLC35A1, SLC38A1, SLC7A5, SMC2, SMIM14, SMPDL3A, SNRPD2,
SOCS5, SPC25, SPDEF, SPIN4, ST6GALNAC2, STMN3, SYDE2, SYNPO2, SYTL5, TBCCD1, TCHH, TENT5C, TFAP2C, TGFBI, TMEM109, TMEM232, TMPO, TOB1, TPX2, TRIAP1, TRIM58, TRIP13, TTK, TUBA1A, UBE2C,
UBE2QL1, UBE2T, UGDH, VAV3, VRK1, WEE1, ZBTB2, ZFP36L2, ZMAT3, ZNF185, ZNF296, ZNF367, ZNF703, ZNF706, ZNF750, ZNF850
